Organism: Mus musculus
Source: Enrichr library RNAseq Automatic GEO Signatures Mouse
Set type: genes differentially expressed between conditions of a GEO RNA-seq study

Up-regulated or higher (250):
0610009L18Rik, 1110059E24Rik, 1700028B04Rik, 1810010H24Rik, 2300009A05Rik, 5330438D12Rik, Abhd14b, Abhd3, Acd, Ache, Adhfe1, Aga, Agpat2, Agtr1a, Akr1b10, Akr1cl, Alkbh6, Arfip2, Por, Arl16, Art3, Asb11, Atp6v0e2, B330016D10Rik, BC004004, Bcl9,
Bcs1l, Bnip3l-ps, Brcc3, C87436, Ca14, Carinh, Carnmt1, Ccdc146, Ccdc17, Ccdc28a, Ccdc69, Ccl27a, Ccnh, Ccrl2, Cd59a, Cd63-ps, Cdkl3, Cep15, Ces1d, Cfap96, Cmc4, Coa7, D3Ertd751e, D830039M14Rik, Dbp,
Dgat2, Dguok, Dhrs7, Dhrs7c, Dipk1b, Dmac2l, Dnase1l1, Drc8, Eefsec, Efcc1, Enpp5, Entpd2, Erlec1, Fabp3-ps1, Fahd2a, Fam3a, Fam53b, Fastk, Fgfbp3, Fndc4, Gal3st3, Ginm1, Gje1, Gm11410, Gm11512,
Gm11733, Gm11992, Gm12155, Gm12163, Gm13231, Gm13340, Gm13341, Gm1335, Gm13492, Gm14094, Gm14585, Gm16106, Gm16164, Gm17541, GM21987, Gm28042, Gm42464, Gm43743, Gm4853, Gm5321, Gm5446, Gm6916, Gm7882, Gm8420, Gm8624,
Gm8885, Gm9134, Gm9755, Gm9958, Gpcpd1, Gpr22, H4c8, Hdac1, Hes1, Hhatl, Hlcs, Hrc, Htra4, Hyal1, Ift81, Igfals, Isca2, Itgb3bp, Kbtbd12, Kbtbd3, Kcnj12, Klf10, Klhdc1, Klhl38, Krt10,
L3hypdh, Lrrc61, Mettl5, Milr1, Miso1, Mmel1, Mpped2, Mrpl23, Mrpl3, Mrpl48-ps, Ms4a4d, mt-Nd3, Mterf2, Mtfp1, Mto1, Mtx1, Myadml2, Myt1l, Mzt1, Naprt, Nat8f1, Nkapl, Ntf3, Nudt6, Nudt8,
Oaz3, Osbpl1a, Osgepl1, Pex2, Pigu, Pigz, Pik3ip1, Pipox, Plekhf1, Plin5, Plpp3, Plpp7, Podxl2, Ppt1, Pramel5, Prss36, Pts, Rab11fip2, Rab42, Rdh14, Retsat, Rex2, Rfesd, Rmdn1, Rmp24,
Rnase1, Rnf113a2, Rpain, Rpl13-ps3, Rpl3l, Rplp1-ps1, Rps2, Rps8-ps1, Rtn2, Sass6, Scgb1c1, Sdhaf3, Selenbp2, Septin1, Sft2d3, Sgcb, Sgcg, Sh3glb2, Sirt4, Skida1, Slc29a1, Slc35f5, Slc46a3, Slc51a, Slc60a2-ps2,
Slc9a2, Smpd2, Smpdl3a, Snapin, Snx21, Socs2, Sostdc1, Spata33, Spata6l, Srrd, Stard3, Sun3, Surf2, Suv39h1, Syt17, Tbc1d10c, Tbc1d31, Tcea3, Tcp11l2, Telo2, Tfpi, Thap3, Timm21, Tlcd1, Tll2,
Tmed4, Tmem60, Tox, Tpk1, Trim13, Tslp, Ttc36, Tyw1, Tzmp1, Uros, Vamp3, Vgll4, Vma12, Vpreb1a, Vtn, Wdr38, Yipf7, Zcchc3, Zfand1, Zfand2b, Zfp386, Zfp414, Zfp607b, Zfp977

Down-regulated or lower (249):
2900026A02Rik, 3100002H09Rik, Aars1, Actn1, Adam1b, Adamts1, Adamts8, Add2, Adgrf5, Ahnak2, AI837181, Alpk3, Ammecr1, Amotl1, Ano6, Apln, Apol9b, Apold1, Arap3, Arhgap23, Arhgap27, Atn1, Atp13a3, Bcl6b, Cald1,
Camsap2, Capn12, Casq1, Ccn2, Cd109, Cdh5, Cdkn2b, Cemip, Cep170, Cep350, Cfap69, Chst11, Clic5, Cmip, Col12a1, Col4a1, Col4a2, Col4a6, Crim1, Cspg4, Ctdsp2, Cul7, Cx3cl1, Cxcl13, Cxcr4,
Cyp26a1, Cyyr1, Daam2, Dab2ip, Ddit4, Dnah3, E2f3, Efcab8, Efnb2, Egr1, Elapor2, Elf4, Epb41l1, Epn2, Erg, Errfi1, Ets1, Ets2, Fam110d, Fam171a2, Fam229b, Fat1, Fem1b, Fgfr3, Fhod1,
Flna, Flnb, Flnc, Flt1, Flt4, Fosl2, Foxk2, Gab2, Gask1b, Gdf15, Gimap8, GM10718, GM10721, GM10801, GM11168, Gm12346, Gm15842, Gm18600, Gm18609, GM21738, GM21833, Gm6654, Gm6882, Gmfb, Gnl1,
Gp5, Grem2, Hecw2, Hid1, Hoxa4, Ier3, Igfbp3, Igfbp5, Inf2, Inhbb, Inpp5a, Ipo5, Itga5, Jcad, Kcnj6, Kdr, Kidins220, Kit, Klf8, Lama5, Lars2, Ldlr, Ldlrap1, Lemd1, Lman1l,
Lox, Lrrc58, Map1a, Map3k9, Mapk1ip1l, Maz, Mcam, Mfsd6l, Micall2, Mid1, Midn, Msn, Msrb3, Mtpn, Myh9, Myo1e, Myo1d, Nacc1, Nckap1, Ncs1, Ndrg1, Nes, Nfkb2, Niban2, Nos3,
Notch4, Nphs1, Nppa, Nr5a2, Ntn5, Nts, Nuak1, Nup153, Nxn, Odc1, Osbpl10, Osbpl5, Osmr, Otulin, Pakap, Pag1, Pcdh1, Pde2a, Pdgfb, Pik3cb, Pip5k1c, Plec, Plekho1, Podxl, Prkaa1,
Prok1, Prr14l, Prrc2a, Prrg3, Ptbp1, Ptbp3, Ptgs2, Ptk2, Ptpn12, Ranbp2, Rapgef1, Rapgef3, Rasa3, Rcan1, Rcc2, RP24-560O24.2, Rps6ka2, Rybp, Samd1, Samd14, Sema3f, Sema7a, Sf3b3, Sh3bgrl2, Sh3tc2,
Slc16a3, Slc25a25, Slc6a6, Slco4a1, Slitrk4, Slx4, Smad1, Spata13, Spef1, Spire1, Spns2, Spred1, Steap1, Steap2, Synm, Synpo, Tagln, Tatdn2, Tbx18, Tent5a, Tgfb2, Tgfb3, Tgm2, Thsd7a, Tmem127,
Tmem169, Tmem196, Tnc, Tns3, Tpm2, Traf3, Trib1, Trp53i11, Ttpa, Ube2z, Ubr4, Uck2, Uggt1, Unc5b, Ushbp1, Vars1, Wdr1, Wsb2, Wtip, Wwc2, Xirp2, Zbtb8os, Zfp462, Zfp568

Gene set: Nucleus Cardiomyocytes Neonatal Hearts GSE130699 1
Study: GSE130699
